Organism: Homo sapiens
Source: Harmonizome dataset LINCS L1000 CMAP Chemical Perturbation Consensus Signatures
Set type: small molecule perturbation
Association: gene-small molecule associations by differential expression of gene following small molecule perturbation
Measurement: gene expression by L1000 assay

Increased expression (309):
DYNC2H1, SCN1A, VDAC2, PKNOX2, PMP2, FGF1, DNAJC1, SLC26A4, NEBL, SYNM, SPCS1, DLG5, CAST, ARHGAP6, ASCC1, SLCO1C1, TMUB2, DTNA, RHOA, SLC19A4P, NOVA1, CDKN1A, ID2, SLC29A3, MGAT4C,
SNHG32, SUSD5, CCT4, CAPN5, HSPD1, STXBP5L, GPER1, NGRN, NEB, TMX2, GMDS, DDX11, ANXA2, ACOX1, SLC2A5, PDHX, NCK2, KLF12, TOR1A, PIP5K1B, TRPC6, ZFR, CLCA4, DZIP3, LRP1B,
BCAS1, GFM1, CLIC1, GLRX, SLC10A2, CNNM2, MYF5, EPB41L1, FLT1, DYNLT3, ACSF2, SLC36A1, TBX2, RMDN3, NFKBIA, CBLIF, CCL8, AHI1, EMC7, THEMIS2, PRKCH, SLC2A4, PRKCD, TEAD3, ID3,
ADCY2, SPOCK2, EXD2, FUT9, CYP26B1, MYBPC1, ZFAND3, CSGALNACT1, SLC7A4, SLC13A1, SLC4A4, CRYGB, CTNND1, MACIR, SNHG14, NAALADL1, SCAPER, DGKI, ACOX3, BAD, CCDC68, ABCG2, CALCR, CXXC4, MPDZ,
RNF122, BMP7, EN1, PGAM1, LRRC1, PDE1A, PPIP5K1, PPARG, TFF1, OR11A1, GPR4, ATP4B, SLC5A12, SEMA6A, TM4SF20, ARHGEF38, KCND2, OPTN, TOB1, CHMP4A, SOWAHC, IRAK3, RALB, RAVER2, PSD3,
HGF, CRELD1, GDI2, TNFSF15, COG7, BAALC, APLNR, PIK3IP1, PDZRN3, DAP, DOCK3, CHPT1, IFRD2, OLIG2, TAP1, RCAN1, RFX5, C3orf52, SMAD6, PLEKHG6, CTNND2, PDIA6, DMXL2, LRRC19, FAM186A,
XPNPEP1, DCSTAMP, ATP5F1A, MDH1, GPRASP3, NRCAM, IL15, GIPC2, ANO10, MID2, EPN3, PPP4R4, CCR1, ST8SIA1, DERL2, PNPLA4, ZNF239, MTDH, VEGFC, NCOA4, BMP3, EMC1, LRRC2, H2BC13, SDC2,
FXYD3, CXCL5, CREM, SEMA4G, TSHR, PCDH9, PDLIM1, ZNF185, DYNC2LI1, TM7SF3, MAPKAPK2, PLIN4, TFG, NFASC, GHITM, KBTBD11, SPTAN1, SLC25A23, RASAL2, EVI2A, CNP, TPBG, ECHS1, SIGLEC15, DYNC1I2,
ID4, TICAM1, KCNQ1, DOLK, PRKD1, PPIF, GCM1, SERPINB8, CATSPERB, DPP6, SLC16A4, CNTN6, QKI, ABCC9, BTD, MCF2, TBXA2R, DAG1, SLC2A10, ARAP2, COTL1, ADGRL4, CCT5, PWAR5, PDXK,
PSMB8, SIX1, ERLIN2, CRAT, ATP1B2, NLGN4X, INF2, TMED1, TRPS1, ARCN1, DZIP1, SIGLEC6, WDR7, GFAP, ELP4, ZNF16, CHD2, CHGA, NBR1, A4GNT, TCP11L1, CITED1, ACAT2, CLUL1, DRG1,
NLGN3, YIPF1, PEPD, FA2H, TM9SF2, PLPBP, EIF3H, CREB3L1, SIK1, PDE4D, FBXO46, ATAT1, PLOD2, SH3GLB1, NPY1R, HOXB8, ACVR2A, PABPC3, NPAS2, SI, BCL3, PDE8B, ZFAND1, NR1H3, CAMTA2,
ACLY, VWA8, EXOC6B, USB1, CACNB2, BASP1, NSA2, RNF121, TCTN3, ST14, PGM3, TPH1, GCNT4, PRKG1, MIR22HG, SLC4A1AP, APOL6, SPAM1, CHMP2B, RTCB, SNX19, CA3, PGF, MTCH1, TBX3,
RNF167, SEMA5A, METTL9, SLC17A6, GBP2, TOR1B, NPFFR1, GPR45, TUBG2

Decreased expression (357):
ROS1, NINJ2, C4BPA, SERPINA4, PLA1A, ZNF710, NR0B2, MSL2, KCNC3, PLA2G1B, PROP1, KANSL3, CRYM, ADAMTS13, FCHO1, ARR3, CYTH3, CTRB2, POM121, COL18A1, CTRC, GTF2F2, CLPS, DPH2, SERPINF2,
MAP7D3, GGTLC2, AMELY, AOC4P, FOXE3, RDH8, SLC26A10P, RNASE1, MDM2, NKX6-1, CYP2A6, SMCHD1, WDR82, H2BC12, KRIT1, SLC22A1, CPNE7, MYH11, CACNA1B, SPP2, KIF14, SERPINA7, CXCR1, CACNA2D2, ITIH4,
KCNK7, SCGB1A1, NPRL2, VGF, RESF1, RGSL1, SPANXD, ORC6, ORM1, TUBA3D, H2BC9, SGK2, CHST12, CHM, NRG1, TRIM25, SFTPC, CEP85, CASP7, SLC16A8, APOH, MECP2, GPSM2, CELP, PPY,
NUDT1, CYP2R1, LRRC36, MATK, PMS2P3, STX4, DPYSL3, HMGB1, ATP5ME, HABP2, NUFIP1, SLC43A3, GSTM5, VEGFD, ZP2, EFCAB6, NFKBIE, INS, SERPIND1, HSD17B6, HP, KIF21B, CELA3A, AKAP13, GALR3,
CRCP, USP12P1, MAFK, LPAR3, C7, TSPAN9, RAD51AP1, PRELP, RNF216, LMNB1, FASTK, TLE6, MIIP, SERPINA10, CLCN1, DDB2, CPB2, PYGL, CHRNE, CDK8, RAB40A, SLC8A2, CYP2B6, RBL2, USP7,
AIRE, CTRL, TPSAB1, AOC3, PRG3, VTN, GJB1, VAV1, ENTPD2, CACYBP, FMO5, YWHAH-AS1, GNL1, IFI16, ALPG, TMSB4Y, DHCR24, QTRT2, LYPLA2, TERT, SLC4A7, ODF1, SLC6A6, CYP3A7, NOC2L,
KRTAP5-8, ARHGAP45, NBPF10, ASXL1, AZF1, APAF1, ACKR1, C1S, SHROOM2, FGF9, PNLIP, E4F1, G6PC2, CDK5R1, DNMT3A, GPALPP1, IPO8, LMO1, AUTS2, GTF2I, H2AC13, SMURF2, RFWD3, PCDHB13, XAF1,
MIS18BP1, CELA2A, MASP2, ASPM, C1R, TMEM186, CRYBB2, DCAF16, CNTRL, WFDC8, FGL1, FTCD, APOA1, TXLNG, MBL2, PLAA, ABCB11, ADAMTS8, MRM2, GFRA3, LOC202181, FETUB, CEP76, ALB, DUSP26,
E2F2, HOXA6, NTAN1, H6PD, GABRR2, CACNB1, GATA2, MAT1A, RFX7, CES1, ERICH1, CELF1, ESRRB, HNRNPA3, RSU1, ABCB4, GRK1, TUBA8, AEBP1, SLC46A3, MTNAP1, POU2F2, CENPF, PPP1R12B, RFXAP,
LTBP2, SDS, WDR13, TUBA4B, RGS20, PLCB2, COPS7B, NELFA, NMT2, MLXIP, RBM3, PSG2, HGFAC, TLK2, C6orf15, PAX5, ANKHD1, HOXA11, SOAT2, ITIH1, SOX17, PCGF3, AGXT, KRT38, MAD1L1,
WDR91, LECT2, ZNF276, BRCA1, C8A, C6, ITIH3, CSNK1G1, BHMT2, CREBBP, KPLCE, NDC80, GTF2A1, PLPPR3, SFTPB, IRX4, PNLIPRP1, MTERF1, TRAPPC14, TTC17, CDH22, ALDH3A2, NSD2, KRT9, POLR1F,
PDP1, NOD1, EEF1AKMT2, NSUN5P1, LCAT, RBM48, SOX4, GNAT2, ARG1, LINC01260, TRIM32, FBXO38, LLGL1, GPN2, BTNL2, ZFHX2, MKS1, RFC3, F2, TIPRL, CPOX, DEPP1, WIPI2, CEP104, PPP4R3A,
NTRK3, AVL9, PLA2G12A, YEATS4, KMT2D, ADA, PCDHB1, KIF18A, H1-2, CYP4B1, SLC22A7, CYP4F3, PSMF1, NIT1, TTC39A, RASSF8, DCAKD, KLHL1, PRLR, EWSR1, ACSM3, GMPR, CD84, DUS1L, F13B,
BUB1, APCS, CNNM3, IFNA6, PMFBP1, ARHGAP4, LPGAT1, RNMT, SERPING1, CYP3A43, FOXP3, SCN5A, RBM38, ATP7A, NDNF, SHTN1, CTNNBIP1, ACTL6A, EREG, LILRA3, TFR2, KIF11, NUP42, HOXA10, ESRP2,
RPGRIP1, PIGB, HDC, KCNH2, FBXW2, PSORS1C2, ASMT

Set: BRD-K88934376
